# PF-03758309

Organism: Homo sapiens
Source: Enrichr library LINCS L1000 Chem Pert Consensus Sigs
Set type: genes differentially expressed after treatment with a drug or compound
Resource: https://maayanlab.cloud/sigcom-lincs/#/Download

Up-regulated or higher (236):
ABCC1, ABLIM1, ACSL3, ACTA2, ACTN1, ADAM19, ADGRE5, ADIRF, ADO, AKR1B10, AKR7A2, AKR7A3, ALB, ALDOB, ANKRD10, AREG, ATMIN, ATP6V0D1, ATP6V1D, ATP6V1G1, BAG3, BCL2L1, BIRC3, BTBD3, CAVIN1,
CCDC92, CCL20, CCL5, CD52, CDC42EP3, CDIPT, CDKN1A, CEACAM1, CEMIP2, CES2, CGA, CHST15, CLTB, CLU, CNN1, COL4A1, COL4A2, CPE, CPT1A, CREM, CRIP1, CRK, CRNN, CRYBG1, CSRP1,
CTSA, CTSZ, CXCL13, CYB5R3, DDX3Y, DHRS2, DMBT1, DSP, DSTN, DUOX2, DUSP5, EIF1AY, ELK3, EMC3, EMC7, ETFB, ETNK1, F2RL1, FABP4, FHL1, FHL2, FLNA, GBP2, GC, GLIPR1,
GNG5, GOLGA8A, GOLGA8H, GPRC5A, GSN, GSTM3, GUK1, HACD1, HACD2, HOPX, HSPA1A, HSPH1, HTATIP2, ICAM3, IER5, IFI27, IL32, ILK, ISG15, ISG20, ITGA3, ITGA7, ITGAV, JMJD6, KCTD5,
KDM5D, KLF10, KRT14, KRT16, KRT18, KRT8, KYNU, LAMC2, LGALS1, LGALS4, LMOD1, LPL, LRP10, MACF1, MAP1LC3B, MICAL2, MMP7, MSRB2, MT1E, MT1H, MT1HL1, MT2A, MXI1, MXRA7, MYBL1,
MYO1B, NACC2, NPTN, NXN, ORMDL2, OSTM1, P4HTM, PALLD, PARP12, PDZD2, PDZK1IP1, PEG10, PHLDA1, PHLDA2, PI3, PIEZO1, PIGG, PIP4K2C, PLCB3, PLVAP, PLXNB2, PNMA1, PNP, PODXL, POLR2L,
PON2, POSTN, PPFIA1, PPP1R3C, PRSS3, PSCA, PTTG1IP, RAB11FIP1, RAB5IF, RAMP1, RAP1GAP2, RBKS, REG1A, REG3A, RHOC, RHOF, RNF103, RNF11, RPS27L, RPS4Y1, RUNX3, RXYLT1, S100A10, S100A7, SAT1,
SCAND1, SDC4, SEC14L1, SEL1L3, SERPINA3, SERPINB1, SERPINB5, SERPINB6, SESN1, SGCE, SLC12A2, SLC20A1, SLC22A5, SLC25A4, SLC38A1, SLC46A3, SLC6A14, SOX9, SPATA20, SPATA2L, SPINK1, SPINK2, SPINT2, SPRR1A, SPRR2B,
STK17A, STN1, SYNM, TAP1, TFF1, TFPI, TGM2, TIGAR, TKTL1, TM4SF1, TM4SF4, TMCO1, TMEM50A, TNFAIP1, TNFRSF10B, TOB1, TP53I3, TPD52, TPM2, TRAPPC6A, TRIM36, TSPAN1, TSPAN4, TSPAN5, TST,
TUBA4A, TUFT1, TUT7, UBE3B, UCHL3, VCL, VNN1, ZMAT3, ZMPSTE24, ZNF185, ZYX

Down-regulated or lower (244):
FADS2, ASNS, SPC25, CLEC5A, CRYM, MAP3K4, ASPM, HNRNPA1, PHGDH, PLAAT4, HMG20B, DCN, THBS2, KIF20A, HAL, POLE2, EEF1D, KHDRBS3, MRPL48, IGF1, PSAT1, PIMREG, GULP1, TCEA1, GLUL,
CDC6, EFEMP1, KIF4A, SCD5, DLK1, PBK, PRTN3, IL1R1, STMN1, FUS, NUCKS1, LBR, CDT1, STAR, ACSM3, OLFML3, PARP2, KCNS3, ALOX5, CCL2, PSD3, GINS1, TNIK, CENPF, RBMX,
MSX1, HGF, MCM2, LRRC17, NANOG, NUPR1, HMGB1, PDZRN3, EXOSC8, DHFR, LY6E, LMNB1, EIF4EBP1, LPAR1, ANP32E, DDIT4, TMEM47, MS4A3, PMF1, SCGB1D2, SPARC, COBLL1, MEIS2, CDK14, SERPINF1,
NDC80, MCM3, PPIE, ERP29, ARHGDIB, NRN1, MTHFD2, EHF, TYMS, SLIT2, EIF4B, CIT, VRK1, CCNA2, LRIG1, LSM2, PRG2, CTH, SERINC5, ELANE, CYP4B1, RNF167, CHMP4A, PLK1, CPM,
MATN2, RBM3, NUDT3, LRRC31, CCN3, CRTAP, MRPS18B, LUM, GINS2, CFH, MYH10, CKS1B, RAD51, ATF4, CAPN3, GTPBP8, RAD23B, C7, SORL1, PDP1, MAD2L1, TCN1, DTL, KIF15, C2CD5,
LTF, AURKB, DCLK1, RRM2, IMPDH2, INSIG1, DLGAP5, ATP5MC2, MAN1C1, HMGA1, GSTZ1, CD14, APOD, NASP, CALR, FOXM1, PLTP, PBX1, ENPP2, EIF2S3, UBE2C, SFRP4, THYN1, CENPU, RAD51AP1,
ANK2, BGN, SLC7A11, FBLN1, PLP1, RAB15, GRIA2, ST3GAL6, SCGB2A1, MCM7, SLC25A6, PRIM1, TLE4, RAB13, HBB, INTS3, RNF130, SLC7A5, RNASE1, TTK, ADI1, QPRT, MNDA, APEX1, SMC4,
CDC45, JCHAIN, GTSE1, TKT, MCM6, DDIT3, AEBP1, SHMT2, VAT1, CBS, NPM1, RHOBTB3, CCNB1IP1, PYCR1, OIP5, CLC, BCHE, COL1A2, TNFSF10, HMGB2, CTDNEP1, PDGFRA, PIK3R1, TOP2A, GGCT,
CCNI, TRMT5, BUB1, MID1IP1, BLMH, MYCL, NAV3, CHEK1, BCLAF1, FOLR1, HBD, TUBB, HNRNPH3, LMO4, NCAPG2, YKT6, PCLAF, SEC24D, HMGB3, GPNMB, RAB40B, PTGDS, BIRC5, PSPH, MAGED1,
ARMCX1, FBXO5, KIF14, PCNA, KDELR3, POLR1D, SYT1, HAUS4, PCCB, ESRP1, AUTS2, GRB14, MME, THOC6, MCM5, QKI, CPA3, APOBEC3B, CTSH
